Organism: Homo sapiens
Source: Harmonizome dataset CMAP Signatures of Differentially Expressed Genes for Small Molecules
Set type: small molecule perturbation
Association: gene-small molecule associations by differential expression of gene following small molecule perturbation
Measurement: gene expression by microarray

Increased expression (100):
CD55, UNKL, DUSP1, PTN, TBL1Y, IFI44, NUDT4, SMG7, IL15, WSB1, OPCML, CDK20, DNAJB1, EVI2A, WDR33, HIKESHI, PDE1C, TMEFF1, NSD3, HSPA1A, CNTNAP3B, RGS4, SERPINH1, SAT1, IL6ST,
GABARAPL1, FBN2, GRAMD1B, NACA, OSGIN1, CASP4, EDN1, OLFM1, DNAJA1, OXTR, MSL3, HSPB8, KCNJ2, HNRNPD, IL7R, NFIB, SCN8A, KRT6A, BTN3A1, HOXC4, IGF1R, NEAT1, RBFOX1, HMOX1, RFPL2,
ABHD3, MAP1B, TGM2, PIP5K1A, SYNPO, BCL2A1, QPCTL, HSPA6, ZBTB3, COL17A1, RHEB, GUSBP3, ABL2, RABGGTB, IL11, HSPA4L, NMT2, GIT2, SPOCK3, ZKSCAN8, ARNT, MMP16, ARMC8, DNAJB5, EYA4,
STK17B, PTPRR, HDAC6, PER2, TEF, EDRF1, PDZD2, EGF, ADCY7, P4HA2, KCNIP1, ARG2, PDE4B, ESR1, INSL4, CLDN1, TGFB2, ABCA1, CSNK1G1, HSPH1, CTH, RAB30, DNAJB4, NTF3, PPP3R1

Decreased expression (98):
TAGLN, CHST8, STARD3, ACBD4, TRIM9, TGFBI, LIME1, ZNF862, HHLA1, NEUROD4, ZNF639, MN1, COL9A3, ADGRB2, WDR62, LMTK1, LEFTY1, HOXA7, CDKN1A, GRB7, RAB3A, VN1R1, ENO3, FBXW4P1, PRR15L,
NCALD, GBX2, NRG2, PAQR5, SPINK5, RANBP17, MCM10, CBX8, XRCC3, WDR25, MXD3, DTL, ID1, CACNB3, FMO4, CCNE2, PACC1, GLB1L2, BBC3, ZNF214, PFKFB4, SLC9A5, CRLF1, BEND5, SAYSD1,
OLFML2A, JUNB, MAGEF1, KIAA0319L, ORC1, H2BC15, IFNA14, HAAO, SMO, PLA1A, MRAS, ZNF155, HOXA2, ZNF606, FBRS, H4C4, PAQR4, CHAF1B, PRKG2, CCNE1, GUCY1B2, RPA4, MCOLN3, FBXO2, GALK1,
LRRC61, EPN3, CGREF1, JHY, C11orf16, C1S, SMR3A, YY2, SLC34A2, SLC22A14, CD82, TRIM25, B3GALT4, SCGB2A2, USB1, IL4R, CDT1, WNT16, TRIM45, HLA-DMB, RNF126P1, C6orf47, ZNF280B

Set: tanespimycin-4449
